Gene list: Uridine_A-427
Species: Homo sapiens
Database: Harmonizome dataset Tahoe Therapeutics Tahoe 100M Perturbation Atlas
Description: Uridine perturbation in A-427 cell line (Tahoe Therapeutics)
Set type: drug perturbation
Association: gene-drug perturbation associations by differential expression of gene following drug perturbation
Measurement: gene expression by RNA-seq

Increased expression (100):
HSP90AB1, ANXA1, VIM, HSP90B1, HNRNPU, RPS2, NPM1, SCD, ACTG1, HNRNPA2B1, TPI1, HSPD1, SERPINB2, CALR, ALDH1A1, RPS27A, EIF1, PTMA, ENO1, EEF2, CALM2, KDM3A, RPS3, RPS8, AKAP12,
RPL3, NAP1L1, PGK1, CANX, MYL12B, MYL12A, HSPA8, MYL6, CPNE1, RPS12, BIRC3, MYH9, TOP2A, SET, RACK1, TMSB10, DST, SRRM2, HSP90AA1, HSPA5, LOC112694756, ITGB1, HNRNPH1, TPM3, RPL37A,
HUWE1, HDGF, MKI67, AHNAK, PRRC2C, KIF5B, STAG2, DSPP, NARS1, EIF4G1, XPOT, PDIA6, RPL4, PPP1R15A, NFE2L1, YWHAZ, EPRS1, FXR1, DYNC1H1, BNIP3, DNAJC5, CUBN, RPS6, HDLBP, EIF3A,
HNRNPA1, CENPF, DDX5, NACA, GNAS, PJA2, YBX1, TAF15, SPTBN1, RSL1D1, ERRFI1, FTL, LDHA, CAVIN1, THRAP3, CCT5, NCAPD2, PTGES3, WNK1, STIP1, SYNCRIP, GCG, PTMS, EZR, RPL37

Decreased expression (100):
NLGN1, SEMA3A, GAPDH, IMMP2L, JMJD1C, RTN4, RAB7A, ROBO2, TMEM41B, CARD16, PDE4D, BIRC6, SLC2A3, PHLDA1, DKK1, PFN1, USP34, CCNL1, POLR2A, CELF2, PDE4B, POTEF, TUBA1B, YAP1, SMURF2,
VMP1, SMYD3, EXOC6B, NFAT5, TRA2B, BCAS3, NABP1, NHSL1, GPHN, ADGRG6, IGF2BP3, CDK17, UBE2E2, ATP5F1B, ZNF207, SETD5, DLG1, TFDP2, NEBL, TXNRD1, DTNA, NDUFV2, STARD4, ZMYM2, CMSS1,
NF1, ZBTB20, ANKRD12, PIK3CA, TENT4A, WDPCP, TBL1XR1, RAD51B, NKTR, VCL, AHR, CSMD1, VPS13B, CDC42SE2, PRR16, AP3S1, ATP11B, NR5A2, EDARADD, NUCKS1, MBNL1, KLHL24, TFPI, CELF1, UBA6,
COMMD10, ANKRD28, LRBA, RANBP17, RASAL2, TNFRSF10B, TGM2, ARL15, WWOX, ELP4, SREK1, APBB2, CDK19, RICTOR, MDM2, ANKRD17, TMEM167A, ZNF292, RBMX, FRYL, DEK, CXADR, CAPNS1, RPS24, EGR1
